AB-23-MN29_10uM
Homo sapiens, Harmonizome dataset NIBR DRUG-seq U2OS MoA Box Gene Expression Profiles

Dose=10uM, Disopyramide, Sodium Channel Blocker;Antiarrhythmic agent targeting CHRM1, CHRM2, CHRM3, KCND2, KCND3, SCN5A (Novartis, 3114)

Link: https://pubchem.ncbi.nlm.nih.gov/compound/3114
Set type: drug perturbation
Association: gene-drug perturbation associations by differential expression of gene following drug perturbation
Measurement: gene expression by RNA-seq

Decreased expression (2):
- DOCK5 (dedicator of cytokinesis 5)
- SETD2 (SET domain containing 2, histone lysine methyltransferase)
